Organism: Homo sapiens
Source: Enrichr library LINCS L1000 Chem Pert
Set type: genes differentially expressed after treatment with a drug or compound
Resource: https://clue.io/

Up-regulated or higher (103):
- CMAS (cytidine monophosphate N-acetylneuraminic acid synthetase)
- NOP14-AS1 (NOP14 antisense RNA 1)
- ASPN (asporin)
- KRT31 (keratin 31)
- CEP85 (centrosomal protein 85)
- NPY4R (neuropeptide Y receptor Y4)
- BNIP3 (BCL2 interacting protein 3)
- ABCA5 (ATP binding cassette subfamily A member 5)
- MDN1 (midasin AAA ATPase 1)
- NPM1 (nucleophosmin 1)
- AKT3 (AKT serine/threonine kinase 3)
- CYP2E1 (cytochrome P450 family 2 subfamily E member 1)
- P2RY2 (purinergic receptor P2Y2)
- CCDC92 (coiled-coil domain containing 92)
- ENTPD4 (ectonucleoside triphosphate diphosphohydrolase 4)
- ARHGAP22 (Rho GTPase activating protein 22)
- IFT122 (intraflagellar transport 122)
- CDC14B (cell division cycle 14B)
- NCKAP1 (NCK associated protein 1)
- H3C11 (H3 clustered histone 11)
- ITM2B (integral membrane protein 2B)
- BLNK (B cell linker)
- USP6NL (USP6 N-terminal like)
- PREPL (prolyl endopeptidase like)
- ULK2 (unc-51 like autophagy activating kinase 2)
- NR3C1 (nuclear receptor subfamily 3 group C member 1)
- FBLN2 (fibulin 2)
- IMPG1 (interphotoreceptor matrix proteoglycan 1)
- ABCA6 (ATP binding cassette subfamily A member 6)
- PRDM2 (PR/SET domain 2)
- GDI2 (GDP dissociation inhibitor 2)
- TAF7L (TATA-box binding protein associated factor 7 like)
- ALG8 (ALG8 alpha-1,3-glucosyltransferase)
- ARHGAP35 (Rho GTPase activating protein 35)
- ARHGAP19 (Rho GTPase activating protein 19)
- GPC1 (glypican 1)
- ADAMTS8 (ADAM metallopeptidase with thrombospondin type 1 motif 8)
- MTF2 (metal response element binding transcription factor 2)
- CA14 (carbonic anhydrase 14)
- CD200 (CD200 molecule)
- NQO2 (N-ribosyldihydronicotinamide:quinone dehydrogenase 2)
- CETN3 (centrin 3)
- PPP6R1 (protein phosphatase 6 regulatory subunit 1)
- FRMPD1 (FERM and PDZ domain containing 1)
- NRXN2 (neurexin 2)
- ABHD6 (abhydrolase domain containing 6, acylglycerol lipase)
- ITGA4 (integrin subunit alpha 4)
- GNL3L (G protein nucleolar 3 like)
- HESX1 (HESX homeobox 1)
- NPRL3 (NPR3 like, GATOR1 complex subunit)
- PLXNB2 (plexin B2)
- AHSA1 (activator of HSP90 ATPase activity 1)
- PTMA (prothymosin alpha)
- CARD8 (caspase recruitment domain family member 8)
- TRIM3 (tripartite motif containing 3)
- VCL (vinculin)
- BLOC1S1 (biogenesis of lysosomal organelles complex 1 subunit 1)
- COLEC12 (collectin subfamily member 12)
- KCTD12 (potassium channel tetramerization domain containing 12)
- CD7 (CD7 molecule)
- ITIH4 (inter-alpha-trypsin inhibitor heavy chain 4)
- REEP4 (receptor accessory protein 4)
- CHML (CHM like Rab escort protein)
- GAPVD1 (GTPase activating protein and VPS9 domains 1)
- ASAP3 (ArfGAP with SH3 domain, ankyrin repeat and PH domain 3)
- SOS2 (SOS Ras/Rho guanine nucleotide exchange factor 2)
- CD27 (CD27 molecule)
- MLN (motilin)
- TDRD3 (tudor domain containing 3)
- DYRK2 (dual specificity tyrosine phosphorylation regulated kinase 2)
- CNPPD1 (cyclin Pas1/PHO80 domain containing 1)
- VIPAS39 (VPS33B interacting protein, apical-basolateral polarity regulator, spe-39 homolog)
- EHBP1 (EH domain binding protein 1)
- CR2 (complement C3d receptor 2)
- INO80B (INO80 complex subunit B)
- ADAP1 (ArfGAP with dual PH domains 1)
- CYP3A43 (cytochrome P450 family 3 subfamily A member 43)
- ATG12 (autophagy related 12)
- MYO1F (myosin IF)
- KBTBD11 (kelch repeat and BTB domain containing 11)
- KERA (keratocan)
- SFN (stratifin)
- CLCNKB (chloride voltage-gated channel Kb)
- DPYSL4 (dihydropyrimidinase like 4)
- CCNC (cyclin C)
- COLQ (collagen like tail subunit of asymmetric acetylcholinesterase)
- EPRS1 (glutamyl-prolyl-tRNA synthetase 1)
- SNCA (synuclein alpha)
- ATP6V0A1 (ATPase H+ transporting V0 subunit a1)
- COX7A2 (cytochrome c oxidase subunit 7A2)
- ARF6 (ARF GTPase 6)
- PGM1 (phosphoglucomutase 1)
- RSU1 (Ras suppressor protein 1)
- FBXO11 (F-box protein 11)
- DENND2D (DENN domain containing 2D)
- ZWILCH (zwilch kinetochore protein)
- OSBPL7 (oxysterol binding protein like 7)
- COCH (cochlin)
- HTR3A (5-hydroxytryptamine receptor 3A)
- SND1-IT1 (SND1 intronic transcript 1)
- APEH (acylaminoacyl-peptide hydrolase)
- HCN2 (hyperpolarization activated cyclic nucleotide gated potassium and sodium channel 2)
- GAPDH (glyceraldehyde-3-phosphate dehydrogenase)

Down-regulated or lower (105):
- ABCG1 (ATP binding cassette subfamily G member 1)
- ADAM5 (ADAM metallopeptidase domain 5 (pseudogene))
- ADCY1 (adenylate cyclase 1)
- ADGRB1 (adhesion G protein-coupled receptor B1)
- ADSL (adenylosuccinate lyase)
- AGER (advanced glycosylation end-product specific receptor)
- ALOXE3 (arachidonate epidermal lipoxygenase 3)
- ANGPT2 (angiopoietin 2)
- ANXA2P1 (annexin A2 pseudogene 1)
- APOOL (apolipoprotein O like)
- ARFGEF1 (ARF guanine nucleotide exchange factor 1)
- ARL3 (ARF like GTPase 3)
- ATG9A (autophagy related 9A)
- ATP5F1D (ATP synthase F1 subunit delta)
- ATP9B (ATPase phospholipid transporting 9B)
- AVEN (apoptosis and caspase activation inhibitor)
- B4GALT7 (beta-1,4-galactosyltransferase 7)
- B9D2 (B9 domain containing 2)
- BABAM2 (BRISC and BRCA1 A complex member 2)
- BHLHE40 (basic helix-loop-helix family member e40)
- BMS1 (BMS1 ribosome biogenesis factor)
- BTK (Bruton tyrosine kinase)
- BZW1 (basic leucine zipper and W2 domains 1)
- C2 (complement C2)
- CASP3 (caspase 3)
- CCL5 (C-C motif chemokine ligand 5)
- CDK16 (cyclin dependent kinase 16)
- CHN2 (chimerin 2)
- CLDN18 (claudin 18)
- CNGB3 (cyclic nucleotide gated channel subunit beta 3)
- COIL (coilin)
- COPZ2 (coat protein complex I subunit zeta 2)
- CORO1A (coronin 1A)
- CPNE6 (copine 6)
- CREB3L1 (cAMP responsive element binding protein 3 like 1)
- CXCR4 (C-X-C motif chemokine receptor 4)
- CYB5B (cytochrome b5 type B)
- CYP2R1 (cytochrome P450 family 2 subfamily R member 1)
- DLEC1 (DLEC1 cilia and flagella associated protein)
- DMP1 (dentin matrix acidic phosphoprotein 1)
- DOCK6 (dedicator of cytokinesis 6)
- DUSP4 (dual specificity phosphatase 4)
- DYNLL1 (dynein light chain LC8-type 1)
- EPHB1 (EPH receptor B1)
- EPOR (erythropoietin receptor)
- ERAP1 (endoplasmic reticulum aminopeptidase 1)
- FBRS (fibrosin)
- FCAR (Fc alpha receptor)
- FEZ2 (fasciculation and elongation protein zeta 2)
- FRZB (frizzled related protein)
- FSTL3 (follistatin like 3)
- GFI1B (growth factor independent 1B transcriptional repressor)
- GOLGA4 (golgin A4)
- GRN (granulin precursor)
- GYG2 (glycogenin 2)
- GYPA (glycophorin A (MNS blood group))
- H2BC8 (H2B clustered histone 8)
- HGFAC (HGF activator)
- HLF (HLF transcription factor, PAR bZIP family member)
- HMGCS1 (3-hydroxy-3-methylglutaryl-CoA synthase 1)
- HNRNPH2 (heterogeneous nuclear ribonucleoprotein H2)
- HS2ST1 (heparan sulfate 2-O-sulfotransferase 1)
- IL15 (interleukin 15)
- IL1R1 (interleukin 1 receptor type 1)
- INPP1 (inositol polyphosphate-1-phosphatase)
- KHDC4 (KH domain containing 4, pre-mRNA splicing factor)
- KIF20A (kinesin family member 20A)
- KRIT1 (KRIT1 ankyrin repeat containing)
- LAMA3 (laminin subunit alpha 3)
- LIN7A (lin-7 cell polarity scaffold A)
- LINC01558 (long intergenic non-protein coding RNA 1558)
- LMX1B (LIM homeobox transcription factor 1 beta)
- LOXL1 (lysyl oxidase like 1)
- LSR (lipolysis stimulated lipoprotein receptor)
- MAMLD1 (mastermind like domain containing 1)
- MIIP (migration and invasion inhibitory protein)
- NPRL2 (NPR2 like, GATOR1 complex subunit)
- NR2E3 (nuclear receptor subfamily 2 group E member 3)
- NTRK2 (neurotrophic receptor tyrosine kinase 2)
- OTUB1 (OTU deubiquitinase, ubiquitin aldehyde binding 1)
- PCLAF (PCNA clamp associated factor)
- PLA2G4A (phospholipase A2 group IVA)
- PLEKHJ1 (pleckstrin homology domain containing J1)
- PPIG (peptidylprolyl isomerase G)
- PPWD1 (peptidylprolyl isomerase domain and WD repeat containing 1)
- PRB1 (proline rich protein BstNI subfamily 1)
- PROM1 (prominin 1)
- PSME2 (proteasome activator subunit 2)
- PUM2 (pumilio RNA binding family member 2)
- PVALB (parvalbumin)
- PVR (PVR cell adhesion molecule)
- RAB3GAP1 (RAB3 GTPase activating protein catalytic subunit 1)
- RARB (retinoic acid receptor beta)
- RXYLT1 (ribitol xylosyltransferase 1)
- SATB1 (SATB homeobox 1)
- SKIC2 (SKI2 subunit of superkiller complex)
- TLCD3A (TLC domain containing 3A)
- TMEM109 (transmembrane protein 109)
- TOP2A (DNA topoisomerase II alpha)
- TPD52L2 (TPD52 like 2)
- ZNF586 (zinc finger protein 586)
- ZNF783 (zinc finger protein 783)
- ZNF79 (zinc finger protein 79)
- ZNHIT2 (zinc finger HIT-type containing 2)
- ZNHIT6 (zinc finger HIT-type containing 6)

Gene set: CPC009 A549 24H-BRD-K39757396-10.0
